# dyclonine-2392

Organism: Homo sapiens
Source: Harmonizome dataset CMAP Signatures of Differentially Expressed Genes for Small Molecules
Set type: small molecule perturbation
Association: gene-small molecule associations by differential expression of gene following small molecule perturbation
Measurement: gene expression by microarray

Increased expression (100):
- ABI3BP (ABI family member 3 binding protein)
- ADAM22 (ADAM metallopeptidase domain 22)
- AKAP13 (A-kinase anchoring protein 13)
- APBB2 (amyloid beta precursor protein binding family B member 2)
- ARNT (aryl hydrocarbon receptor nuclear translocator)
- ASPH (aspartate beta-hydroxylase)
- ATG10 (autophagy related 10)
- ATP1B1 (ATPase Na+/K+ transporting subunit beta 1)
- ATP9A (ATPase phospholipid transporting 9A)
- BICD1 (BICD cargo adaptor 1)
- BLTP1 (bridge-like lipid transfer protein family member 1)
- CDC25C (cell division cycle 25C)
- CELA2A (chymotrypsin like elastase 2A)
- CMKLR2 (chemerin chemokine-like receptor 2)
- CNGB3 (cyclic nucleotide gated channel subunit beta 3)
- CNKSR2 (connector enhancer of kinase suppressor of Ras 2)
- COL19A1 (collagen type XIX alpha 1 chain)
- CREBBP (CREB binding lysine acetyltransferase)
- CSHL1 (chorionic somatomammotropin hormone like 1)
- CYP3A43 (cytochrome P450 family 3 subfamily A member 43)
- DESI2 (desumoylating isopeptidase 2)
- DNASE2 (deoxyribonuclease 2, lysosomal)
- DTNB (dystrobrevin beta)
- DYNC2H1 (dynein cytoplasmic 2 heavy chain 1)
- EHMT1 (euchromatic histone lysine methyltransferase 1)
- ELSPBP1 (epididymal sperm binding protein 1)
- EML2 (EMAP like 2)
- EXPH5 (exophilin 5)
- EYA3 (EYA transcriptional coactivator and phosphatase 3)
- FAM120C (family with sequence similarity 120 member C)
- FCGR2C (Fc gamma receptor IIc (gene/pseudogene))
- FN1 (fibronectin 1)
- FOXG1 (forkhead box G1)
- FOXO4 (forkhead box O4)
- FRMD1 (FERM domain containing 1)
- FRMD4B (FERM domain containing 4B)
- GPR157 (G protein-coupled receptor 157)
- GRIK5 (glutamate ionotropic receptor kainate type subunit 5)
- GRM7 (glutamate metabotropic receptor 7)
- H4C2 (H4 clustered histone 2)
- HEMK1 (HemK methyltransferase 1, mitochondrial release factors N(5)-glutamine)
- HNMT (histamine N-methyltransferase)
- HOMER3 (homer scaffold protein 3)
- HYAL3 (hyaluronidase 3)
- ICA1 (islet cell autoantigen 1)
- IKZF1 (IKAROS family zinc finger 1)
- IL22 (interleukin 22)
- IL36G (interleukin 36 gamma)
- IQCK (IQ motif containing K)
- KDM7A (lysine demethylase 7A)
- KIR2DL5A (killer cell immunoglobulin like receptor, two Ig domains and long cytoplasmic tail 5A)
- KLF6 (KLF transcription factor 6)
- KRT6B (keratin 6B)
- LAMA2 (laminin subunit alpha 2)
- LAMP3 (lysosome associated membrane protein 3)
- LRRC37BP1 (leucine rich repeat containing 37B pseudogene 1)
- MAGED2 (MAGE family member D2)
- MAP2K5 (mitogen-activated protein kinase kinase 5)
- MAPRE2 (microtubule associated protein RP/EB family member 2)
- MDM2 (MDM2 proto-oncogene)
- MYOF (myoferlin)
- NEBL (nebulette)
- NEK1 (NIMA related kinase 1)
- NEK9 (NIMA related kinase 9)
- NF1 (neurofibromin 1)
- PAK4 (p21 (RAC1) activated kinase 4)
- PBXIP1 (PBX homeobox interacting protein 1)
- PCGF2 (polycomb group ring finger 2)
- PDK3 (pyruvate dehydrogenase kinase 3)
- PDLIM2 (PDZ and LIM domain 2)
- PKNOX1 (PBX/knotted 1 homeobox 1)
- PPARD (peroxisome proliferator activated receptor delta)
- PPP1R15A (protein phosphatase 1 regulatory subunit 15A)
- PPP1R7 (protein phosphatase 1 regulatory subunit 7)
- PTPN2 (protein tyrosine phosphatase non-receptor type 2)
- QPCTL (glutaminyl-peptide cyclotransferase like)
- RAD51B (RAD51 paralog B)
- RBKS (ribokinase)
- RIC3 (RIC3 acetylcholine receptor chaperone)
- RIF1 (replication timing regulatory factor 1)
- RPS6KA6 (ribosomal protein S6 kinase A6)
- SGPP1 (sphingosine-1-phosphate phosphatase 1)
- SIPA1L3 (signal induced proliferation associated 1 like 3)
- SLC20A2 (solute carrier family 20 member 2)
- SLC9A1 (solute carrier family 9 member A1)
- SNAPC5 (small nuclear RNA activating complex polypeptide 5)
- SNTB1 (syntrophin beta 1)
- SSX3 (SSX family member 3)
- STXBP6 (syntaxin binding protein 6)
- SWAP70 (switching B cell complex subunit SWAP70)
- TCF7L2 (transcription factor 7 like 2)
- TIMP2 (TIMP metallopeptidase inhibitor 2)
- TNFRSF12A (TNF receptor superfamily member 12A)
- TPSAB1 (tryptase alpha/beta 1)
- TRIM23 (tripartite motif containing 23)
- WIPI1 (WD repeat domain, phosphoinositide interacting 1)
- ZBTB17 (zinc finger and BTB domain containing 17)
- ZBTB6 (zinc finger and BTB domain containing 6)
- ZER1 (zyg-11 related cell cycle regulator)
- ZSCAN18 (zinc finger and SCAN domain containing 18)

Decreased expression (99):
C1orf159 ELAC1 DSE PAQR3 ADM IRF1 FURIN PEX12 MEGF8 TMEM268 TSPAN5 FAM50B SLC22A14 RNF122 GEMIN8 NT5M CDADC1 LIG4 SPIDR HELZ INF2 H2BC6 TLR4 NTSR1 RARS1
ACP6 OR7E156P LYPLA2P1 ZNF671 MRPL52 FAM53B RRP9 TRPV1 CKB TRPV2 RAD54L2 FBXW7 DYRK3 RPP25 ZNF493 ZNF552 CEP85 DDB2 FANCE TUBA3C ANKZF1 ACAD10 MFSD11 ZNF408 SH2D4A
FAM184A C3 FAM163A FCGRT MMP9 YY2 RNF19B SNAPC2 FBXL15 MAFB CDR2L LAX1 CD82 ZNF747 IFI35 FCHO1 MINDY1 UNC93B1 TLE5 PIK3R5 RELB ZMAT3 DYSF ALDOC TRAPPC14
ASPN PJA1 HIVEP3 CTIF MCTP2 GPATCH3 TMEM53 CHML OCEL1 MTA2 HDAC5 DDIT3 TCTN2 GTF2IRD1 ERN2 NUBPL IRF2 MTHFD2L ST8SIA5 DHRS3 ADA2 MAGEB2 ELMO3 MAP6D1
